# velnacrine

Organism: Homo sapiens
Source: DSigDB
Evidence: expression signature from Connectivity Map microarrays

Down in HL60 cells (7):
- AK2 (adenylate kinase 2)
- GUSBP3 (GUSB pseudogene 3)
- GUSBP9 (GUSB pseudogene 9)
- LOC100653061
- LRRC37A3 (leucine rich repeat containing 37 member A3)
- MAP2K5 (mitogen-activated protein kinase kinase 5)
- PCNX1 (pecanex 1)

Up in HL60 cells (4):
- GNA13 (G protein subunit alpha 13)
- NCKAP1L (NCK associated protein 1 like)
- RNF6 (ring finger protein 6)
- SLC16A3 (solute carrier family 16 member 3)

Up in MCF7 cells (1):
HIRA

Down in PC3 cells (1):
TRMT2B
